Organism: Homo sapiens
Source: Harmonizome dataset LINCS L1000 CMAP CRISPR Knockout Consensus Signatures
Set type: gene perturbation
Association: gene-gene associations by differential expression of gene A following perturbation of gene B
Measurement: gene expression by L1000 assay

Increased expression (250):
RPS4Y1, CXCL8, EIF5, COG7, NEBL, EIF1AY, ARPP19, GPM6B, BCL2A1, PITX3, KDM5D, BMP4, AK4, ANXA1, ATF3, DNAJB9, TPBG, CLDN8, CD59, THBS1, IFI27, RGCC, GPRC5A, CXCL12, DDX3Y,
MME, FABP5, S100A9, COG5, FGF1, TREM1, LCP1, SFRP1, HEY1, THBS2, PLP1, UCHL1, LRRN3, CNTN1, GOLT1B, RGS10, FXYD3, SLPI, TCN1, HSPA2, S100A7, CD52, TXNL1, LPXN, PHLDA1,
AKAP12, SERPINA3, CALB1, KYNU, CRYAB, HPGD, EGR2, SLC5A6, GUCY1A1, STOM, NPIPB3, MAL, DLST, GABRP, RAB8B, HOMER1, DHRS9, KLF6, ADH5, ISG20, CEBPD, AHNAK2, AOC1, S100B, SAT1,
MAFF, MYBPC1, SRPX, ADO, IVNS1ABP, THBD, MT1F, H2BC5, RIOK3, MT1E, COPS2, PHACTR1, BTK, BAMBI, ALCAM, RSL1D1, PMP2, DMAC2L, KRT5, LGALS13, SLC2A10, CRELD2, DNAJC7, LTF, SLC2A3,
TSPAN1, CD48, ACTA2, AKT3, EVI2A, RIPK2, PLAT, EIF3I, LYPLA1, GYPC, DDIT3, ARHGAP15, FAR2, PEG3, GDI2, CTSS, DKK1, ATP6V1H, AP2B1, NR2F2, BBOX1, SLC2A1, ACP5, C1orf54, CDC42,
H2AC6, IER5, GPX2, FCGBP, PTGER4, FOS, PTHLH, AREG, SGCE, SRPX2, MAB21L2, KRT13, TACSTD2, IFIT1, HSPD1, NPHS2, MT1G, TCL1A, MRPL17, VTI1B, PLAUR, RHOH, RRAGD, CEACAM1, MT1HL1,
RNF125, PMAIP1, ABCA8, GABARAPL2, ABLIM1, MT1H, OXTR, NTRK2, UBFD1, FMO4, IFI44L, MUC5AC, KLF9, DCN, GNA13, CHP1, TIMM22, SAMSN1, CYTIP, AP1S1, PNO1, PRKCQ, TNFSF10, ATP5F1C, IER3,
HTRA1, CCDC6, RGS4, UBE2NL, CAPN3, CLEC2B, MAP2K6, ANXA2P2, ITCH, EFHD1, LTBP2, RSL24D1, MBD2, PEX2, GPNMB, CLIC5, NRN1, MXI1, MCL1, DPH5, SCNN1B, CD96, PLPBP, NFKB1, BDH2,
CLCA4, IFRD2, SH3BGR, MAGT1, GATC, PDCD10, MRPS16, SLC4A4, EDN1, TSLIG2, PADI2, OLFML2A, MVP, RMND1, GLUL, CAST, RSRC1, ADK, MLF1, ATP5MJ, RBM34, TSPYL5, SLC7A7, GSTO1, CA14,
CD83, TIMM9, DAXX, OPHN1, AZIN1, OAS2, KRT19, NCF2, TMEM140, KRT81, PLGRKT, ZNF410, FABP7, FZD1, STON1, NIP7, TSPAN31, TRAK2, ASXL2, TUBB2B, LGALS3BP, MT1X, SSR3, IGF2BP2, SORT1

Decreased expression (249):
XIC, CEBPA, SMC1A, GNA11, QPCT, TPSAB1, AKAP8, DDAH1, IMPA2, SCGB1D2, GET1, SUB1, ANKRD10, HOXC6, SLC3A1, FGFR3, H1-10, CPE, DNAJA3, APLP2, AKAP7, MAN2A1, PPP1R3C, MGRN1, MTCL1,
LSM5, PLXND1, RAPSN, LGR4, DEGS1, TMT1A, CD40, GRB14, ALDH2, CPB1, UBA1, MAGEB2, CST3, MBOAT7, SIRT3, EFR3A, RBPMS, PAFAH1B1, PERP, CLU, DDX3X, TGFBI, FASN, HS2ST1, P4HB,
LGR5, ARNT2, RBM47, H1-0, KCNK3, DGKZ, APOB, ITGA6, DHRS11, ZBTB18, CD99, OS9, F13A1, GYG2, SCGB2A1, NPTX2, RHOB, MAP7, TSPO, PTBP1, PIEZO1, TBC1D31, PDZK1, TBL1X, PLCB3,
ARGLU1, PCGF3, STK39, DPY19L1, LYZ, ZBED1, REG3A, COL18A1, CROCCP2, HNRNPA3, TARDBP, PFKL, FBXO21, ENAH, SPON2, COL6A2, VAMP1, ELANE, ACADVL, FOXM1, YTHDC2, PWWP3A, NCOR2, ATP5F1D, ADGRG2,
ZZEF1, TLE2, PRDX2, COQ8A, SH3BP4, PLD3, NUCB1, GNAO1, S100A4, LIMS1, PRKCSH, FZD5, PTP4A3, NRGN, P3H2, GALNT2, PHACTR2, DGS2, ACD, NINJ2, DEPTOR, SERPING1, GSTT1, SLC24A3, TRIM28,
FABP6, MAPK8IP3, PALM, KIF18B, SLC25A6, NUMA1, INSIG1, RAB8A, LAMP1, TACC3, CHKB, SKIC2, PDE10A, TGFB1, ACAD8, HYOU1, MSLN, CXCL9, KDM6A, ARHGEF40, ANPEP, INTS1, SLC25A1, GAL, CCDC92,
LRFN4, RABEP2, AP3D1, SEPTIN10, FAM193A, NECTIN3, LY6E, TIMELESS, RERE, CTSV, PLAAT3, PTPN13, DGAT1, HHEX, LMNB2, H2AX, FAM13A, YTHDF1, MMP2, SPOCK1, NAA40, CCL2, SLC27A3, TFF3, OTUD3,
OLFM4, OGT, PCMTD2, GPAA1, ACTN4, TCTA, KBTBD11, SUSD5, CENPT, THOC6, PROCR, AURKB, TBL1XR1, DSC1, AMH, TNFRSF1A, KCTD14, PIN1, SLC37A4, FADS1, PMP22, ETS2, APOA2, TRAF5, STAT3,
CRISPLD2, AKT1, TBC1D16, TRPM4, CARD10, HMGCS1, PCSK1, ZMIZ1, MAZ, SLC29A1, TMEM259, TMPRSS4, MAT2A, KCTD5, DSG1, RXRA, TGOLN2, C2CD2, LSS, HPN, COL15A1, SNRNP70, TTC39A, PHKA2, MAEA,
PLXNB2, TTC3, LYPD1, SNX7, DGCR8, PRKCI, SFI1, ARHGAP44, NACC2, ZNF787, PIKFYVE, FGFR1, CCL19, MPHOSPH9, SLC30A1, DVL1, MOGS, SMARCA1, WASHC4, WDFY3, STK25, FARP1, TSPAN12, AVL9

Set: EBI3
Epstein-Barr virus induced 3. This gene was identified by its induced expression in B lymphocytes in response Epstein-Barr virus infection. It encodes a secreted glycoprotein belonging to the hematopoietin receptor family, and heterodimerizes with a 28 kDa protein to form interleukin 27 (IL-27). IL-27 regulates T cell and inflammatory responses, in part by activating the Jak/STAT pathway of CD4+ T cells. [provided by RefSeq, Sep 2008] (NCBI Entrez Gene Database, 10148)
Link: https://ncbi.nlm.nih.gov/gene/10148
